Organism: Mus musculus
Source: Enrichr library Drug Perturbations from GEO 2014 (part 2 of 2)
Set type: genes differentially expressed after treatment with a drug or compound
Resource: http://www.ncbi.nlm.nih.gov/geo/

Up-regulated or higher, continued:
Ptms, Nap1l1, Galm, Msn, Rab15, Pdxdc1, Rabgap1l, Zfp346, Fam120a, Klk1b8, Emc3, Actc1, Gtf3c2, Cdc42ep1, Gdf11, Pstpip1, Rars2, Lzts2, Ttl, Ppnr, Slc39a9, Sh3glb1, Ubr2, Pnn, Macf1,
Nkx2-6, Atrx, Arl8b, Fastkd1, Bola2, Fbxo9, Gkn2, Ccdc107, Myl12a, Uba5, Trio, Cd99, Smtn, Cald1, Numbl, Bgn, Pyroxd1, Itpr3, G3bp2, Zbtb35, Rps18, Map3k7, Ecrg4, Gli3, Cdh6,
Atg7, Flywch1, Hnrnph1, Map7, Pkp4, Cxxc5, Gsta4, Mettl17, Rnf144a, Shkbp1, Pla2g4a, Zfyve26, Fgfrl1, Ulk2, Mfap5, Anxa1, Dnajb11, Capn6, Cacul1, Mpp7, Sae1, Coq8b, Plk2, Ankzf1, Mttp,
Tbc1d1, Dnm3, H2-D1, Reep5, Abcc1, Cavin3, Ncbp2as2, Igh-VJ558, Copg2, Dlc1, Usp39, Marchf6, Micos10, Tmem97, Snd1, Jak1, Slit2, Cimip2a, Atp5f1a, Siae, Tnnt2, Ssr3, Snapc3, Krt80, Ubap1,
Asah2, Eda, Nt5dc2, Azi2, Uggt1, Plpp1, Gjc3, Mta3, Zfp810, Hoxa4, Arl5a, Leprotl1, Tcrb-J, Phyhd1, Col4a2, Pdia4, Pmepa1, Taf9, Commd9, Gcsh, Zc3h3, Slc15a2, Gm3081, Slc1a4, Ncoa6,
Bysl, Hmbox1, Ndufb3, Smpd1, Ro60, Id3, Atp6v0e, Atp1b3, Lmx1a, DXErtd223e, Mettl8, Naalad2, Tmem144, Knop1, Ktn1, Grin2d, Pdia6, Swi5, Ighm, Usp45, Atp5mk, Fkbp5, Slc35b4, Tgm2, Atl2,
Ermp1, Rcn2, Fmn1, Hck, Svep1, Arhgap10, Taf13, Pcmtd1, Ube2g2, Dnajc11, Rbm6, Fbln2, Herpud2, Parp9, Noct, Septin11, Diras1, Cplx3, Pde1b, Ahctf1, Ahsa2, Egln2, Smarca4, Klf3, Dolpp1,
Rasal2, Itpr2, Ppfibp2, Peg3, Mrps21, Tspan5, Brwd1, Grid2, Tnrc6a, Smarcd3, Mrps26, Pfkm, Angptl2, Fyn, Stx18, Fam53a, Lrch4, Kif13a, Chrna7, Kdm5b, Mob4, Sfrp5, Anapc1, Ccdc50, Atp13a3,
Tmem205, Slc20a2, Purb, Bckdhb, Blmh, Ptp4a2, Npn2, Smc1a, Nkx2-3, Ybx1, Hoxa2, Ranbp10, Pomgnt1, Ddx3y, H2ac19, Irs1, Flt1, Gm9983, Cotl1, Myom1, Aptx, Lipg, Gpr84, Psapl1, Acad9,
Isca2, Igf1, Thbs1, Cmtm6, Ccnd2, Psme4, Dscam, Comt, Habp2, Clec4n, Hnrnpf, Pdzrn3, Cd200, Anxa6, Ubn1, B2m, Susd2, Stx5a, Tln1, Ttc5, Gm4354, Mettl1, C2cd2l, Atp2c1, Atp6v1d,
Anp32e, AA960436, Calm2, B4galt4, Apobec3, Fkbp3, Gemin7, Ier5, Stk39, Isoc1, Tecpr1, Serf1, Sdc3, Pcbd2, Mfge8, Zmat5, Myo1b, Supt16, Nrip2, Erc1, Ankrd13a, Fhod3, Col16a1, Uba3, Abat,
Map3k14, Ptgis, Wac, Sec31a, Ddx19a, Aplp1, Hexa, Gna12, Brd4, F3, Itga8, Pdlim7, Synrg, Meis2, Klk8, Ccdc93, Trim35, Sh3bp4, Foxc2, 2410004B18Rik, Gm14399, Cdk7, Mfn2, Copb2, Atp5f1e,
Nipsnap1, Galnt2, Ccl17, Sptbn1, Csf1, Tefm, Smarcal1, Spdef, Cops9, Itga9, Mmp19, Anapc16, Mlxip, Zic1, Sec61a2, Cat, Ssr4, Epdr1, Popdc1, Pnpla2, Cs, Tspan3, Kif1a, Ntf3, Actr1b,
Rmdn1, Tgfb3, Wars1, Ssr2, Rps6ka2, Prmt3, Cpne6, Tom1, Scamp1, Pdha1, Dnajc13, Txn2, Fig4, Axl, 4930429B21Rik, Mtch2, Pik3c2a, Sun2, Gatad2a, Tmem41b, Fmo4, Igf2r, Tmem62, Gdf2, Chmp1b2,
Abhd1, Hivep2, Nr1d1, Dctn6, Fkbp2, Tmem121b, Sppl3, Ralgps2, Fblim1, DXErtd11e, Oxct1, Pex6, Rab1b, Sorcs2, Atf5, Lsm10, Ikbkg, Srgap2, Cul4b, Pik3r1, Sec23a, Tox4, Lcp1, Top1, Sri, Itfg1,
Ly86, Col15a1, Srf, Cd276, Adgrl1, Rab3d, Tgfbr2, Dnajc14, Kifc3, Lhpp, Lst1, Sertad2, Gm9861, Uhmk1, Mesd, Lamc1, Syt8, Cadm1, Slc39a13, Capn15, Uxt, Hnrnpdl, Col7a1, Rpl24, Lhx6,
C1qtnf6, Atp6v0a2, Epn2, Cnn3, Nr2f1, Ubtd1, Morn4, Herc4, Mthfsl, Ppa2, Ube3b, Spata13, Fbh1, Slc46a3, Syne2, Ercc1, Apbb1ip, Flt4, Slc22a23, Ykt6, Pigk, Pdik1l, Pcbp4, Mboat2, Rasa3,
Chst2, Cox16, Rtl8c, Dhx32, Nomo1, Fbf1, Pdzd11, Cox8a, Ubr3, Slc14a2, Washc4, Shroom3, Mtmr4, Mccc2, Larp4b, Polr3d, P3h1, Stard3nl, Cmtr2, LOC100505088, Dock7, Hnrnpk, Bmp6, Il1b, Epb41l4a,
Prkcsh, Sdhb, Arhgap6, Thnsl2, Ehbp1l1, Usp14, Cdh10, Msh3, Rnf38, Ube2v1, Dstn, Tsg101, Gnb1, Acvr2a, Ubiad1, Mcpt9, Grb14, LOC547349, Ndufb10, Misp, D9Ertd306e, Igkv6-14, Stab1, Ptbp3, Fscn1,
Pgap6, Egln1, Cemip2, Abcd3, Uqcc1, Map3k7cl, Tfap2a, Qrich1, Cnot8, Wipi1, Preb, Mcrip1, LOC100504834, Ctnnd2, Svs5, Efna2, Anxa5, Nhsl1, Loxl4, Gnaq, Olr1, Snx2, Actn1, Spi15, Aopep,
Sec14l1, Ssbp1, Sardh, Ppp3cc, Tmem131l, Eya4, Vps37a, Cetn2, Plce1, Cox5b, Snai1, Mical2, Sin3b, Chst11, Fancc, Mnat1, Ptpn11, Trav3-3, Thoc3, Stag1, Setd3, Tspan9, Tubb5, Dnaja2, Ppp3ca,
Vsir, Nosip, Scrn3, Arsa, Eri3, Cradd, Fabp7, Htra1, Cdc16, Ptdss2, Suox, Tmem63a, Bmp1, Saa3, Pigu, Pi4k2a, Adam15, Cd160, Med15, Rbpms, Timmdc1, Gng12, Pkd2, Bag2, Tmeff1,
Dnal4, Polr1a, Rnft1, Smc5, Vps26b, Txndc11, Tomm22, Gp1bb, Sgk3, Vps4a, Gorasp2, Sec61a1, Ift88, Med12l, Gnptab, Cdk5r2, Cfap418, Ppp6c, Golga4, Eif5b, Mrps14, Efemp2, Arhgef2, Gm44504, Glipr2,
Phtf2, Zfand6, Foxo4, H2ac23, Pomt1, Mindy3, Krtap5-1, Cuedc1, Osbpl11, Cdk16, Hsbp1, Rtn3, Mrpl42, Amotl2, Phykpl, Rbm39, Gas6, Ccl20, Ggcx, Nrp2, Ccdc47, Surf2, Pip4k2c, Rps10, Cdk11b,
Ankib1, Ddost, Oxtr, Bbx, Pccb, Celf1, Dlg1, Gm14295, Fads1, Uqcrh, Camk1d, Wdfy1, Atp5po, Ltn1, Tcf25, Zmpste24, Pgf, Eif3e, Wnk1, Ifi202b, Gpt2, Fez2, Gabrb1, Dmtf1, Kcnab1,
Man2a1, Mapkap1, Myo10, Crat, Aars1, Zdhhc16, Bin1, Acsl5, Uqcrc1, Parp16, Tbc1d20, Cdk5rap2, Rcan2, Oaz1, Hdhd3, Dennd10, Cox7a2l, Col12a1, Prelp, Tmtc4, Klhl13, Bex4, Postn, Ilf3, Asph,
Mbd1, Pcm1, Canx, Prnd, Ferry3, Col6a3, Pacs2, Timp2, Lancl1, Entpd4, AI597468, Stim1, Sdc4, Lrrfip1, Herpud1, Arfgap3, Mrpl27, Sec61b, Gabrg3, Tmed2, Hdlbp, Ankrd13c, Asns, Elovl1, Rilpl1, Trim46,
Kazn, Cd99l2, Smc3, Tmem37, Rho, Minpp1, Atf7ip, Gmpr, Trappc4, Zdhhc2, Snrpn, Bltp3a, Zdhhc8, Drc8, Ppfia4, Tmem39a, Renbp, Tpp1, Manf, Farsb, Gtpbp8, Fgfr1, Bcl2a1d, 2610042L04Rik, Rhbdf1,
Pcid2, Slc7a7, Rab4b, Polr2l, Ndufa6, BC017612, Cds2, Septin6, Snapin, Hnrnpr, Atxn7l1, Sox3, Ate1, Tagln, Agap1, Bccip, Gtf2f2, Zeb1, Gla, Stbd1, D4Ertd117e, Fbxw4, Rtl8a, Nedd4, Il1f10,
Acin1, Cadm3, Vamp5, Vps26c, Efna5, Rgs19, Defb1, Lrp4, Gabbr1, GM20299, Traf3, Eif4g3, BC018507, Micos13, Vps50, C030034L19Rik, Dcaf11, Enpp1, Ckap5, Kat7, Morf4l2, Rhbdd1, Anp32a, Ociad1, Dop1b,
Msx2, Klhl7, Sccpdh, Hhat, GM19393, Ebpl, Dync1h1, Ilkap, Atp9a, Plcd1, Dst, Capn7, Pfkfb3, Uqcrb, Clic4, Smarcb1, Ywhaz, Ganab, Tomm70a, Tprg1l, Atf4, Atp11b, Pde3a, P4ha2, App,
Maged1, Sh3d19, Ostf1, Rtn1, Rnf141, Ndufa7, Ubqln1, Vmn1r54, Usp15, Osbpl2, Srsf10, Orc3, Smarca2, Acbd3, 4930421J07Rik, Kmt2c, Fzd4, Atp6v1g1, Notch1, Eif1ax, Xpo6, Hoxa3, Tceal3, Nfyc, Adam10,
Flnb, Jak3, Sorl1, Chchd5, Bcl9, Katnb1, Rac1, Synpo2, Cplx2, Hps3, Lpl, BC016423, Pnpo, Gdf9, Nucks1, Gabpb1, Aarsd1, Rab7b, Slc12a7, Dhrs3, Nle1, Cdh2, Arf2, Basp1, Htra2,
Kptn, Tmem9b, Coq5, Moxd1, Edem2, Cuta, Timm9, Spcs3, Siah2, Psd3, Ltbp2, Als2, Rbpj, Ero1a, Cdr2l, Arhgef5, Hmgcs1, Hnrnph3, Pip5k1a, Gbp7, Hycc2, Pramel1, Clybl, Cpq, Tnc,
Hunk, Cmc2, Cd302, Cnot1, Inppl1, Herc2, Ltbp4, Emilin1, Cox17, Sephs1, Timp3, Elac2, Svil, Lrrk1, Zfp706, Slc38a2, Kif17, Papss1, Zwint, Stx1a, Kdelr2, Col8a1, Cmpk1, Nox4, Epha4,
Abcb8, Mrpl20, Nynrin, Apmap, Gm16409, Vps53, Meg3, Mapk8ip3, Smyd5, Cdc37l1, Arid4b, Pef1, C130006E23, Adgrl4, Nars1, Ndufb7, Yif1a, Usp12, Inafm2, Cdsn, Xbp1, Chst15, Unc5c, Gm5526, Lrrc51,
Snap91, Inpp5k, Aldob, Gm4596, Gipc1, Ctsd, Ppm1m, Pdia3, Nrp1, Mrpl34, Cnot4, Syn1, Bzw1, Ss18l2, Mag, Ndufs4, Mrc2, BC003331, Abracl, Serpinh1, Clpb, Xpo7, Rassf1, Etv5, Cldn2,
Syncrip, Tcl1b4, Suds3, Atp5f1b, Appl2, Csnk1a1, Nes, Tctn2, Uso1, Pak3, Stt3b, Ssbp3, Cp, G3bp1, Rad9b, Esf1, Naxd, Srr, Egr2, Snrpa1, Als2cl, Tll1, Gadd45g, Mmadhc, Oat,
Rprd1a, Dnajc3, Nr2f6, Ear2, Cyb5r3, Rab6a, Bcat2, Dnlz, Tm9sf3, Tnfaip3, Galnt10, Pik3ca, Slc2a3, Cldn1, Sdhc, P4ha1, Msrb1, Ackr4, Nrap, Sacs, Slc39a7, Kif1b, Lpin3, Golph3, Hyou1, Kank2,
Mtfr1l, Tnfrsf21, Trmt5, Clstn1, Nln, Kpna3, Rdx, Pcsk5, Cdv3, Zdhhc9, Pxmp4, Mob1a, Mmp16, Ca3, Fmn2, Cdk5rap3, Foxp1, Akap12, Kpna6, Wdr26, Lta4h, Atp2a2, Trim44, Fzd3, Lrrc18,
Actg2, Grk4, Snrk, Slco3a1, Rhbdd2, Pdcl3, Ipo11, Lats1, Arhgef25, Eef1g, Metap1, Ggnbp2, Zfp46, Zmym3, Wdpcp, Sltm, Mknk1, Rc3h2, Hsp90b1, C78997, Crym, Asb6, Tug1, Bkgd, C9,
Cnn1, Rbm28, Gfm2, Rpl7, Gfra1, Rnf6, Fxyd6, Me1, Tcf12, Chmp3, Pacc1, Tmem9, Gas1, Ophn1, Kmt5c, Hnrnpu, Rdh5, Rpl23, Ncan, Mllt10, Pcsk6, Hectd1, Eif4ebp1, Tspan17, Neurl1a, 4833432E10Rik,
Appl1, Clvs1, Gm6277, Pax3, Utrn, STRA13, Tspan7, Arhgap18, Efcab7, Slc30a9, Tbc1d23, Gsk3b, Tmlhe, Bltp2, Hibadh, Pitpnb, Kdm4c, Klf1, Adra2a, Gria2, Npas3, Btrc, Serpina3g, Capn1, Hemk1,
Arhgef18, Pld1, Sulf2, Sox11, Ehmt2, Slc25a33, Etl4, Ssbp2, Abcc3, Sec16a, Ccn2, Gtf2e2, Col4a5, Hikeshi, Nr2c1, Gadd45gip1, Pawr, Tppp3, Mtap, Chn2, Sh3bgr, Cog4, Dctn1, Rac3, Asxl1,
Cdc42bpa, Gdi2, Mtor, Plec, Ankrd24, Pafah1b1, Alg14, Creb3l2, Fibin, Mogat2, Wwp2, Dtna, Mafg, Rab8a, Eif2b2, Ebp, Fap, Psen2, Ubap2, Airn, Ifnar1, Hopx, Bdh1, Erbb3, Cltc,
Pmm2, H2bc4, Serf2, Vmn1r148, Il34, Yars1, Morf4l1b, Khdrbs3, Klf6, Aph1a, Pabpn1, Tm9sf4, Stat2, Rnf128, Mdh1, Cfl1, Vti1a, Zbtb8os, Acly, Kcnmb4, Mettl22, Igf2bp3, Zfp503, Ext2, Mrpl52,
Mpeg1, Tle4, Degs1, Fyco1, Rufy3, Lsm4, Gas5, Ehd3, Rreb1, Zfp568, Nnt, Cybrd1, Cnn2, Bicd2, St6galnac5, Mrpl30, Prdm5, Tmed3, Mgmt, Nmnat1, Zfp318, Igfbp3, Mospd2, Vcf1, Ttc7b, Tomm5,
Bud23, Nppb, Ptpn18, Ppp1r2, Plekha2, Jrk, Nme7, Ano10, Apbb2, Papola, Aacs, Xpr1, Il16, Gars1, Rpl15, Adam4, Sptlc1, Npcd, Csnk1d, Gpsm1, Csad, Sec22b, Zfp37, Glce, GM19420,
Foxo1, Septin9, Pabpc4, Apcdd1, Arhgap23, Tpp2, Ndufv3, Hadha, Gpaa1, Dnah1, Dap, Iapp, Serinc3, Kcnip1, Cyp2e1, H13, Cachd1, Gphr, Gtpbp2, Fbln5, Pon2, Hmga2, Trappc2, Tigd5, Fsaf1, Galnt7,
Pea15a, Pofut2, Eefsec, Rnf214, Crebbp, Adck1, Pomk, Pkia, Prkcb, Slc35b3, Rwdd4a, Cttn, Snx6, Cpxm1, Aimp2, Prss16, Dpm1, Stat3, Zmym4, Usp20, Nenf, Cd300lf, Bach2, Chn1, Ror2, Rora,
Galk2, Tulp3, Evi5, Pramel6, Rps9, Nlk, Slc25a26, Slc31a1, Lcp2, Sh3gl3, Foxc1, Vma21, Nek1, Zbtb47, Scgb3a1, Plod3, Acss1, Set, C79242, Il17d, Spata6, Dbn1, Echs1, C79468, Kif1c,
Inpp5d, Ctnna2, Rell1, Tnpo1, Skap2, Acp6, Atp6v1b2, Mrpl14, Hadh, Mtmr3, Boc, Tpd52l2, Plac8, Eif2ak2, Rpp30, Elavl2, Rara, Pi4ka, Akt2, Zfp106, Parva, Ndrg3, Ap3m1, Rab30, Pilrb1,
Gnao1, D1Ertd259e, M6pr, Cyp26a1, Ran, Cgnl1, Dnaja4, Atf2, Atp5mf, Slc6a9, Rab5a, Srsf3, Spart, Rassf3, Atp5mc1, Unc13b, Jam3, Rad23b, Itgb1bp2, Chmp6, Mterf2, Abhd17a, Clock, Ip6k1, Cux1,
Irf8, Zfr, Dgcr2, Slco1a5, Arih1, Mcam, Mapk8ip1, Lipa, Samm50, Chd1l, Rangrf, Gnpat, Fntb, Psg28, Neo1, Ascc2, Cxxc1, Coa6, Foxd1, Tmem175, Prkd1, Pkd1, Asb5, Qser1, S100a10, Fhl1,
Ube2d3, Rb1, Bex2, Hspa5, Jarid2, Lsm12, Coro1c, Kcnn2, Yipf1, Tnrc6b, Hk1, Sec11a, Mtmr11, Eif2s3y, Slc7a4, Dennd2d, Myo18a, Ipo9, Rgs8, Sun1, Ramp1, Yipf5, Fhit, C1galt1c1, Sobp,
Slmap, Ankrd1, Uqcc2, Zap70, Fstl1, Cybb, Usp48, Ift172, Pemt, C530047H08Rik, Cryzl1, Xpa, Unc5b, Fbxo21, Zbed4, Prr5, Adcy9, Tom1l1, Nr0b2, Sil1, Txlnb, Cfdp1, Abtb1, Pvt1, St6gal1,
Dkk3, Timm17a, Ctsl, Tmsb10, B3gat3, Cxcl14, Hoxb8, Kit, Foxh1, Ccl5, Fer, Fto, Slc7a11, Ankrd17, Clu, Tmem160, Ergic1, Fgfr3, Zfp319, Fkbp10, Rftn2, Fxyd2, Tmx2, Plekhj1, Rrp12,
Maged2, Lpar4, Trip12, Hhatl, Scaf11, Epb41l2, Babam2, Pde12, Mcts1, Metrnl, Kctd10, Meis1, Tial1, Sos2, Cipc, Rsrp1, Adam12, Ptprd, Zfp931, Mlycd, Sars1, GM19820, Ndufa10, Csnk2a1, Ptpn13,
Rab24, Ube3a, Lmbr1, Cox14, Tti2, Tcof1, Phf8, 4932427H20Rik, BC004004, Efnb1, Col4a6, Vcan, Cadm4, Tcf3, Palld, Matn3, Itga3, Hnrnpa1, Faap24, Picalm, Gm17066, Robo3, Srsf9, Cspg4, Tank,
Zfp521, Emp1, Syt5, Abhd17c, Lig3, Slc10a1, Lancl2, Lifr, Grb2, Slc12a6, Morf4l1-ps1, Ptprv, Scg2, Ammecr1l, Rpl12, Bex3, Arf3, Pja2, St7, Pacs1, Fars2, Hspa9, Dmac1, Ibtk, Anks1,
Rnf13, Snap29, Pcmt1, Trp53inp2, Th, Fstl3, Specc1, Crlf1, Vars1, Plxna2, Itsn1, H3c15, Pou6f1, Mdfic, DBC1, Acan, Aif1, Qprt, Palm, D7Ertd183e, Gak, Apool, Cops2, Cinp, Supt5,
Tnfrsf11b, Mecp2, Sorbs1, Snai2, Prkcz, Chm, GM20251, Hsd17b12, Dhrs1, Alox12, Parm1, Prrx2, Gm9905, Calr, Lce1h, Clk4, Rcc1l, Gm3960, GM20195, Gm9222, Pck2, Nsfl1c, Tab2, Cog2, Rps6ka1,
Pbx1, Pigq, Srp14, Stx8, Egfl7, Slamf1, Phip, Rbm18, Ttc13, Lama4, Adcy7, Rock2, Dlg4, Ptprk, Ppp1r12c, P2rx1, Ubr5, Coa5, 1600014C10Rik, Enah, Tfpi2, Lamtor1, Ahnak, Mras, Nptn,
Prss3b, Luc7l2, Paip1, Usp9x, Sh3rf1, Tmem214, Hexb, Dlx2, Praf2, Snrpd2, Clcn4, Cep89, Plcl2, Ccn5, Scyl1, Bex1, Commd5, Dhx57, Actr1a, Mfsd8, Rps24, Slc16a2, Tdrd3, Zyx, Cryl1,
Gnai1, Bace1, Rbl2, Ubfd1, Cdkn1c, Fkbp8, Isoc2b, Gmppa, Slc4a3, Pabir1, Rap1gds1, Slc6a6, Csf2ra, Ero1b, Tysnd1, Uba7, Atg5, Camk2d, Rab14, Trhr, Ywhah, Prnp, Prkra, Gng5, Armc1,
Nrk, Nfia, Vldlr, Surf1, Src, Alg2, Smim10l1, Ptov1, Slc25a46, Rasal3, Cpeb2, Tmem258, Hsdl2, Prpf31, Rpl35, Zfp444, Tmem42, Rpn1, B4galt6, Cdkn2d, Ebf1, Polr2i, Esyt1, Rusc1, Ndst1,
Riok3, Mapre2, Trav9d-3, Ptbp2, Fibp, Gm11583, Rabepk, Pcx, Plcg2, Castor2, Ripk2, Phldb2, Fpr1, Adm, Arhgap5, Pkp2, Rtn2, Rpn2, Kat6a, Gadd45b, Dach2, Zfhx4, Clcn5, Psat1, Cx3cl1,
Peak1, Creb3l1, Cacna2d1, Rpl9, Hipk3, Niban1, B4galt7, Tubb2b, Eef2k, Thap12, Mlec, Tanc1, Qsox1, Taok1, Mvp, Lrrc20, Trrap, Dennd11, Spsb1, Cyp1b1, Uqcrq, Cdc123, Bach1, Mylpf, Diaph3,
Reep1, Vps54, Gnas, Casd1, Krtcap3, Tmem14c, Itgb1, Aldh18a1, Syn3, Pde6h, Cdkal1, Ikbip, Nobox, Zfand3, Spock1, Ccpg1, Atp6ap2, Chd6, Xrcc4, Gdpd5, Ddr1, Helz, Add1, Lamp1, Mtch1, Psap,
Ywhae, LOC100045866, Hars1, Fcer2a, Scn8a, Snapc2, Eea1, U05342, Dock5, Ppp4r2, Reep3, Cdc50a, Pes1, Nkiras1, Ints1, Sdhd, Zic3, Ldah, Mnx1, Ncstn, Nt5c2, Wfs1, Ngfr, Gale, E2f6,
Stx2, Rab7, Bok, Adora2a, Igsf8, Gucy1b1, Runx2, Svbp, Rnf115, Rnf34, Cilk1, Gtpbp1, Nacc2, Xpot, Glipr1, Pdia5, Bhlhe40, Tmem38b, Pcolce2, Med12, Smoc2, Metrn, Sox12, Ppp6r3, Angel2,
Gdi1, Grn, P3h4, Aff4, Socs2, Tpm2, Polr2c, Fn1, Stk26, Serping1, Gm8894, LOC544737, Marcks, Chd7, Rfk, Ybx3, Tsc2, Alg3, Sufu, Chfr, Nucleolin, Prkar1a, Anks3, Got1, Tril,
Gpc4, Stc2, Dbi, Nucb1, Ppic, Shmt2, Tulp4, Nlgn1, Ccdc90b, Serbp1, Snx9, Mid2, Tmem123, Mta1, Cpsf1, Cyb5r1, Serpine1, Dennd1a, Pik3r2, LOC100861668, Rundc3a, Eng, Wsb2, Map2k5, Hoxb6,
Phf20, Rspo2, Habp4, Nup155, Lamtor5, Atg4b, Tusc3, Rab28, Itgb5, Dnajc5, Ube2l3, Chchd3, Aldh1a2, Cnot6, Afg1l, Klhl5, Pter, Ddx49, Dock6, Per3, Bcas3, Ajuba, Txnrd3, Nudt19, Pura,
Atp11c, Prickle1, Rab3ip, Gbe1, Nell2, Robo1, Tuba1a, Mvb12b, Rhoj, Trim24, Eps15, Slc30a6, Etv6, Satb2, Elp4, Tm2d1, Acyp2, Vps33b, Aip, Pals2, Dppa5a, Atp6v0a1, Memo1, Carmil1, Stx7,
Rnaseh1, Eps15l1, Anapc5, Rexo1, Kcnq1, Nucb2, Celsr2, Ptpn12, Tbcd, Wdr13, 4933429H19Rik, Ormdl3, LOC100861749, Tardbp, Slc25a38, Golga2, Tmem33, Sfxn1, Cplx1, Col11a1, Limk1, 2310065H11Rik, Sh3gl2, Hsd17b4, Tmcc2,
Igfbp5, Smarcad1, Ndufa3, Tex2, Rbbp7, Ass1, Cmtm7, Snhg16, Slc35e1, AI316807, Eif4e3, Cnot12, Dhcr24, Ank3, Ccz1, Mtm1, Acvr1, Sec13, Lamtor2, Hnrnpa3, Ost4, Furin, Msr1, Atp6v1h, Aftph,
Cab39l, Zdhhc12, Arhgap1, Iscu, Samhd1, Swap70, Gfra2, Tpm3, Glb1, Slc46a2, Ambra1, Jdp2, Plekha5, Creb3, Tmeff2, Rps6kb2, Cd40, Fkbp9, Dtl, Map2k1, Trip11, Tpm4, Tlr9, Acot7, Rps27,
Adamts5, Adamts1, Vash2, Pisd-ps1, Ifitm10, Lpp, Col19a1, Rab29, Kif3b, Baz2b, Tmem230, Qki, Pxk, Gatm, Wwtr1, Trib3, Jup, Shprh, Zfpm2, Atg2b, Thbs2, Cpsf3, Trim2, Hacd4, Pstk, Gm6682,
Ldb3, Srprb, Sgsh, Sec11c, Gm19494, Skic8, Anxa2, Snf8, Wnt5a, Naa38, Zic5, Cpeb4, Hspa4, TAZ, Csrp1, Map3k12, AU040320, Dpysl4, Lyst, Vsig4, Map1b, Itgb3bp, Tbc1d22a, Map2k6, Pigc,
Atp6v1e1, Dpysl3, Lgmn, Selenow, Ankrd40, Fbn2, Cpt1a, Pdap1, Eloa, Sdf4, Mllt11, Cul2, Snx12, Dnajc15, Diaph1, Spop, Adcy2, Nectin3, Sqle, Eif4g2, Tom1l2, Tceal9, Gbf1, Rufy2, Arf1,
D930017F01, Mdn1, Gnl1, R3hdm1, Rras, Txndc16, Copz2, Gle1, Klf7, Txndc17, Scly, Ddx25, Plekho1, Ddr2, Dusp11, 2900086B20Rik, Gga1, Fam13b, Ss18, Myo9b, Ocel1, Hnrnpab, Slc50a1, Bcar1, Dnajc1,
Prep, Magi1, Fam98a, Ccl1, Trim62, Atxn2, Atp6v0d1, Fnbp1, Klf13, GM19361, Kcnk5, Racgap1, Limk2, Tafa5, Ube2f, Mtss1, Def8, Tmed7, Kel, Bod1l, Tjp2, Mia2, Ehd2, Cstpp1, Sparcl1,
Ddb1, Stk17b, Myocd, Sncb, Lbh, Tgfbi, Fcgr4, Arpp19, Pfdn2, Suclg2, Iqschfp, A730071L15Rik, Dhrs4, Eif1, Ap1g1, Odf2, 9430041P20Rik, LOC100502924, Fgf13, Zfp532, Dnm1l, Sypl1, Agl, Slc22a5, Emd

Set: cisplatin mus musculus gpl339 gse6206 chdir
Study: GSE6206
